Organism: Homo sapiens
Source: Harmonizome dataset CM4AI KOLF21J CRISPRi Gene Perturbation Atlas
Set type: gene perturbation
Association: gene-gene perturbation associations by differential expression of gene A following perturbation of gene B
Measurement: gene expression by RNA-seq

Increased expression (215):
TSHZ1, MSMP, GATA4, GABRR2, FAM43B, SLC38A3, GNLY, ARG1, HSPB6, SPINT4, PRSS54, MYO16, DRC1, EVI2A, CFAP65, HRG, ITIH2, ZEB2, HBA1, KCNJ5, MS4A6E, MAGEA3, SCGB3A1, SPINK6, SIX6,
ELF4, IGFL4, CHADL, COLEC10, NIPSNAP3B, KCNJ1, SLC15A5, NT5E, ACOT12, UCN2, OR4D9, C2orf78, AIPL1, SLC22A9, NWD1, CRYGA, SETSIP, ASB14, NEU4, TNFSF10, CA1, TPSD1, PSCA, MAGED4, SOWAHB,
CTAG2, LOC124906892, C3AR1, CD300LF, SLC2A5, XKRX, ZNF441, KHDC1L, NXPE2, SDR16C5, GBP6, PLG, LOC122526780, H2BW2, TRARG1, NSG2, GASK1B, SMIM38, IRAG2, GIPC3, ARHGAP15, IL1RN, BLNK, OR8D4, DAO,
CLEC3A, TRIM67, LGALS7B, ACOT4, ACOT8, OR2A1, LIX1, MEOX2, TACR2, GLIPR1L2, S100B, SLC12A3, PRR18, C1QTNF1, C1QL2, SH3TC2, FPR1, TPPP2, ART4, RETNLB, CYP2C18, ZNF703, CRHBP, MYF6, PALMD,
KRT3, RGCC, ZIM2, UBXN10, LRRC43, OR8H1, EFCC1, CYP2A6, KLF2, GDPD3, ITGB3, MESP1, EPGN, FBXO47, HOPX, HRCT1, AGXT2, SHISA8, NUPR1, C2CD4D, DRD3, PGK2, WFDC6, KAZALD1, SCGB1A1,
ICAM4, FGF10, TRPM5, KCNH3, GAS2L2, EPX, NUTM2D, TMEM100, CNR2, SFTA2, CNGB1, TBC1D28, LANCL3, GOLGA8R, NLRP8, PRRX1, HLA-DMB, PIM1, RAB11B, RPS19BP1, OLFM1, HYCC1, TUT7, TRUB2, ARID1B,
PHF19, ESF1, SLCO4C1, SGSH, PHC1, TIMM17B, TM9SF4, ARFGEF2, TRMT112, ISG15, ITPRIPL1, HARS2, PRKCD, FASTKD3, VWF, HYLS1, NADK2, GTPBP6, ADPRM, DCAF15, TTLL12, TGM2, SYCP3, BTBD7, MRPS35,
KCTD19, SERPINB4, AMN, CELF1, PCDHGA11, RGPD1, ERAS, STAB1, DOLPP1, CEACAM1, WDR93, GBF1, BBOX1, TRDMT1, FRY, XYLT1, BEGAIN, CAP1, GNA11, TMEM243, MRPL33, DPYS, HARBI1, SLITRK4, TSPYL4,
TSPAN14, GHITM, TNRC18, ADCYAP1R1, ZNF394, ZNF114, FXR1, ZSCAN10, CIB1, MYCN, DTNA, HOMEZ, MRPS7, VPS45, TRIM26

Decreased expression (114):
- AQP4 (aquaporin 4)
- LRRC36 (leucine rich repeat containing 36)
- TNFSF4 (TNF superfamily member 4)
- SHC2 (SHC adaptor protein 2)
- GOLGA6L10 (golgin A6 family like 10)
- LBHD1 (LBH domain containing 1)
- ABCB5 (ATP binding cassette subfamily B member 5)
- ZNF597 (zinc finger protein 597)
- MYH2 (myosin heavy chain 2)
- LRFN3 (leucine rich repeat and fibronectin type III domain containing 3)
- CCDC152 (coiled-coil domain containing 152)
- MS4A4E (membrane spanning 4-domains A4E)
- TMEM132D (transmembrane protein 132D)
- KCNJ8 (potassium inwardly rectifying channel subfamily J member 8)
- HMGCLL1 (3-hydroxy-3-methylglutaryl-CoA lyase like 1)
- SLC26A7 (solute carrier family 26 member 7)
- CPB2 (carboxypeptidase B2)
- GPRC5D (G protein-coupled receptor class C group 5 member D)
- SGMS2 (sphingomyelin synthase 2)
- PRSS21 (serine protease 21)
- EVPL (envoplakin)
- ABCD2 (ATP binding cassette subfamily D member 2)
- CHRNB4 (cholinergic receptor nicotinic beta 4 subunit)
- SLC37A2 (solute carrier family 37 member 2)
- YY2 (YY2 transcription factor)
- SLITRK5 (SLIT and NTRK like family member 5)
- SHISA3 (shisa family member 3)
- C11orf91 (chromosome 11 open reading frame 91)
- ADIRF (adipogenesis regulatory factor)
- LTB (lymphotoxin beta)
- TPTE2 (transmembrane phosphoinositide 3-phosphatase and tensin homolog 2)
- HSD11B1 (hydroxysteroid 11-beta dehydrogenase 1)
- HLA-G (major histocompatibility complex, class I, G)
- PCDHAC2 (protocadherin alpha subfamily C, 2)
- GNGT2 (G protein subunit gamma transducin 2)
- TMEM225B (transmembrane protein 225B)
- LY6L (lymphocyte antigen 6 family member L)
- PRRT4 (proline rich transmembrane protein 4)
- RRM1 (ribonucleotide reductase catalytic subunit M1)
- ADGRG1 (adhesion G protein-coupled receptor G1)
- ERICH6B (glutamate rich 6B)
- PRRG4 (proline rich and Gla domain 4)
- FAM177B (family with sequence similarity 177 member B)
- HSD17B2 (hydroxysteroid 17-beta dehydrogenase 2)
- P2RX2 (purinergic receptor P2X 2)
- KCNG2 (potassium voltage-gated channel modifier subfamily G member 2)
- IFT70A (intraflagellar transport 70A)
- INSYN1 (inhibitory synaptic factor 1)
- SUV39H1 (SUV39H1 histone lysine methyltransferase)
- AGGF1 (angiogenic factor with G-patch and FHA domains 1)
- ATP1B2 (ATPase Na+/K+ transporting subunit beta 2)
- MGAT4C (MGAT4 family member C)
- TADA2B (transcriptional adaptor 2B)
- FAM91A1 (family with sequence similarity 91 member A1)
- NUDCD3 (NudC domain containing 3)
- TMEM218 (transmembrane protein 218)
- TAS2R30 (taste 2 receptor member 30)
- AHSA1 (activator of HSP90 ATPase activity 1)
- CLBA1 (clathrin binding box of aftiphilin containing 1)
- C18orf54 (chromosome 18 open reading frame 54)
- STK38L (serine/threonine kinase 38 like)
- LSMEM2 (leucine rich single-pass membrane protein 2)
- ZNF843 (zinc finger protein 843)
- GDA (guanine deaminase)
- PLK5 (polo like kinase 5 (inactive))
- ZNF343 (zinc finger protein 343)
- EYA4 (EYA transcriptional coactivator and phosphatase 4)
- AGBL1 (AGBL carboxypeptidase 1)
- KCNJ12 (potassium inwardly rectifying channel subfamily J member 12)
- HDAC8 (histone deacetylase 8)
- RAD54L2 (RAD54 like 2)
- RAD9A (RAD9 checkpoint clamp component A)
- MED20 (mediator complex subunit 20)
- PWWP3B (PWWP domain containing 3B)
- H2AJ (H2A.J histone)
- WWC1 (WW and C2 domain containing 1)
- DGKI (diacylglycerol kinase iota)
- FREM1 (FRAS1 related extracellular matrix 1)
- RBM6 (RNA binding motif protein 6)
- UHRF1 (ubiquitin like with PHD and ring finger domains 1)
- KCNH8 (potassium voltage-gated channel subfamily H member 8)
- IKZF3 (IKAROS family zinc finger 3)
- TP73 (tumor protein p73)
- RBKS (ribokinase)
- MARCKS (myristoylated alanine rich protein kinase C substrate)
- SPTLC3 (serine palmitoyltransferase long chain base subunit 3)
- H4C2 (H4 clustered histone 2)
- RNPEPL1 (arginyl aminopeptidase like 1)
- MTCH2 (mitochondrial carrier 2)
- CFAP69 (cilia and flagella associated protein 69)
- DICER1 (dicer 1, ribonuclease III)
- ZFP3 (ZFP3 zinc finger protein)
- SCUBE3 (signal peptide, CUB domain and EGF like domain containing 3)
- SCT (secretin)
- ELAVL3 (ELAV like RNA binding protein 3)
- OMD (osteomodulin)
- KATNA1 (katanin catalytic subunit A1)
- NFIC (nuclear factor I C)
- JUP (junction plakoglobin)
- SYT12 (synaptotagmin 12)
- CD79B (CD79b molecule)
- NPM2 (nucleophosmin/nucleoplasmin 2)
- SLC13A5 (solute carrier family 13 member 5)
- PGBD4 (piggyBac transposable element derived 4)
- EOLA1 (endothelium and lymphocyte associated ASCH domain 1)
- PDIA5 (protein disulfide isomerase family A member 5)
- ZNRF3 (zinc and ring finger 3)
- IFT56 (intraflagellar transport 56)
- ARF1 (ARF GTPase 1)
- RTF1 (RTF1 homolog, Paf1/RNA polymerase II complex component)
- TEFM (transcription elongation factor, mitochondrial)
- NMNAT3 (nicotinamide nucleotide adenylyltransferase 3)
- LGALS3BP (galectin 3 binding protein)
- MAP1S (microtubule associated protein 1S)

Set: MAFB
v-maf avian musculoaponeurotic fibrosarcoma oncogene homolog B. The protein encoded by this gene is a basic leucine zipper (bZIP) transcription factor that plays an important role in the regulation of lineage-specific hematopoiesis. The encoded nuclear protein represses ETS1-mediated transcription of erythroid-specific genes in myeloid cells. This gene contains no introns. [provided by RefSeq, Jul 2008] (NCBI Entrez Gene Database, 9935)
